Organism: Homo sapiens
Source: Enrichr library LINCS L1000 Chem Pert
Set type: genes differentially expressed after treatment with a drug or compound
Resource: https://clue.io/

Up-regulated or higher (27):
- ASB4 (ankyrin repeat and SOCS box containing 4)
- CYP2A7 (cytochrome P450 family 2 subfamily A member 7)
- PGRMC1 (progesterone receptor membrane component 1)
- GNAQ (G protein subunit alpha q)
- GULP1 (GULP PTB domain containing engulfment adaptor 1)
- CENPM (centromere protein M)
- GZMK (granzyme K)
- HEMK1 (HemK methyltransferase 1, mitochondrial release factors N(5)-glutamine)
- KIF5B (kinesin family member 5B)
- ATXN7L1 (ataxin 7 like 1)
- FGFR4 (fibroblast growth factor receptor 4)
- CD7 (CD7 molecule)
- DSP (desmoplakin)
- ELK4 (ETS transcription factor ELK4)
- CYP39A1 (cytochrome P450 family 39 subfamily A member 1)
- DHRS12 (dehydrogenase/reductase 12)
- PAIP1 (poly(A) binding protein interacting protein 1)
- ATP6V0C (ATPase H+ transporting V0 subunit c)
- ST6GAL1 (ST6 beta-galactoside alpha-2,6-sialyltransferase 1)
- DNAJC7 (DnaJ heat shock protein family (Hsp40) member C7)
- ILK (integrin linked kinase)
- EHD3 (EH domain containing 3)
- COTL1 (coactosin like F-actin binding protein 1)
- CREM (cAMP responsive element modulator)
- C6orf62 (chromosome 6 open reading frame 62)
- CD320 (CD320 molecule)
- YWHAE (tyrosine 3-monooxygenase/tryptophan 5-monooxygenase activation protein epsilon)

Down-regulated or lower (25):
- APPBP2 (amyloid beta precursor protein binding protein 2)
- GJB3 (gap junction protein beta 3)
- AMPD1 (adenosine monophosphate deaminase 1)
- RFPL2 (ret finger protein like 2)
- TBC1D1 (TBC1 domain family member 1)
- ZNF10 (zinc finger protein 10)
- SLC30A10 (solute carrier family 30 member 10)
- NR0B2 (nuclear receptor subfamily 0 group B member 2)
- TMEM109 (transmembrane protein 109)
- RIMS2 (regulating synaptic membrane exocytosis 2)
- PRB1 (proline rich protein BstNI subfamily 1)
- KDM4A (lysine demethylase 4A)
- SLC29A1 (solute carrier family 29 member 1 (Augustine blood group))
- DCHS2 (dachsous cadherin-related 2)
- DR1 (down-regulator of transcription 1)
- NALF2 (NALCN channel auxiliary factor 2)
- APAF1 (apoptotic peptidase activating factor 1)
- DDR2 (discoidin domain receptor tyrosine kinase 2)
- PLSCR2 (phospholipid scramblase 2)
- AMPD2 (adenosine monophosphate deaminase 2)
- CAPN10 (calpain 10)
- SRPK3 (SRSF protein kinase 3)
- NR4A2 (nuclear receptor subfamily 4 group A member 2)
- AMDHD2 (amidohydrolase domain containing 2)
- HTR5A (5-hydroxytryptamine receptor 5A)

Set: CPC008 A375 6H-kuc104137 kuc104137c-10.0
